Gene list: F13A1
Species: Homo sapiens
Database: Harmonizome dataset LINCS L1000 CMAP CRISPR Knockout Consensus Signatures
Description: coagulation factor XIII, A1 polypeptide. This gene encodes the coagulation factor XIII A subunit. Coagulation factor XIII is the last zymogen to become activated in the blood coagulation cascade. Plasma factor XIII is a heterotetramer composed of 2 A subunits and 2 B subunits. The A subunits have catalytic function, and the B subunits do not have enzymatic activity and may serve as plasma carrier molecules. Platelet factor XIII is comprised only of 2 A subunits, which are identical to those of plasma origin. Upon cleavage of the activation peptide by thrombin and in the presence of calcium ion, the plasma factor XIII dissociates its B subunits and yields the same active enzyme, factor XIIIa, as platelet factor XIII. This enzyme acts as a transglutaminase to catalyze the formation of gamma-glutamyl-epsilon-lysine crosslinking between fibrin molecules, thus stabilizing the fibrin clot. It also crosslinks alpha-2-plasmin inhibitor, or fibronectin, to the alpha chains of fibrin. Factor XIII deficiency is classified into two categories: type I deficiency, characterized by the lack of both the A and B subunits; and type II deficiency, characterized by the lack of the A subunit alone. These defects can result in a lifelong bleeding tendency, defective wound healing, and habitual abortion. [provided by RefSeq, Jul 2008] (NCBI Entrez Gene Database, 2162)
Link: https://ncbi.nlm.nih.gov/gene/2162
Set type: gene perturbation
Association: gene-gene associations by differential expression of gene A following perturbation of gene B
Measurement: gene expression by L1000 assay

Increased expression (250):
XIC, S100A8, S100A9, DNAJA3, HTRA1, SLPI, CLTB, HSPB1, PPP1R3C, PDZK1IP1, TNFSF10, CA2, KRT6A, TIMM22, S100A7, LCN2, P3H2, CLIC3, FIS1, SPRR1B, FXYD2, FAIM, SERPINB2, AKR1B10, PNMA2,
SLC7A5, PLK2, PAPSS2, BEX1, KRT16, NPEPL1, PI3, C3, GPRC5A, ASS1, S100A12, CTSD, RHCG, PEG10, H2AC6, IL1RN, ATP6V1D, H2BC5, TNNT1, CAPG, CDK14, CRCT1, IPO13, SERPINB8, KLK10,
TRIB2, SPRR1A, OLFML2A, VSNL1, TNIP1, KLHDC3, RND3, PTK2B, HSPB8, SNCA, TLR4, KRT6B, TRIP6, SCEL, EPS8L2, SPRED2, CRABP1, PPL, NFATC3, PKM, ATP6V1F, AMOTL2, CNPY3, GALNT14, FXYD3,
TRIM16, INA, CD9, TUBB2A, ARL4C, CALR, CHI3L1, SPRR3, LSR, CEACAM7, ACTN4, AOC1, PADI2, TRAPPC6A, MAL, BAMBI, LOXL2, MS4A1, PON3, BEX3, PRTN3, NVL, CES1, CFB, L1CAM,
ECM1, TNS3, RNPS1, CLCA4, SDC1, GPI, ITGA3, LSP1, SLC2A1, SERPINB1, HMGCS1, MRPS10, GTPBP2, SCGB2A1, LBH, SUPV3L1, NXN, CRNN, TGFBI, SUSD4, CITED2, SARS1, BLNK, PITX1, LYPD3,
ATP2B2, HACD1, RRS1, PHLDA1, FGFBP1, DSP, AHNAK2, IL7R, UCHL1, PAM16, TMED9, SPRR2B, DIPK1A, CXCL2, TNFRSF12A, AKAP9, MYBL1, NEAT1, BHMT, AOPEP, ZNF395, POLDIP2, DOHH, RCBTB2, IVNS1ABP,
MT1E, CA9, C14orf132, ALOX5AP, POLR2J2, RTN2, SND1, POPDC3, HAGH, STMN2, MYOF, COXFA4L2, MT2A, CHGB, TUBA4A, CYB5R1, VGF, ZIC1, TPM4, LDOC1, MAP2K1, COG7, KRT7, RFTN1, LYPD1,
PDAP1, WARS1, PHLDA3, ATP5MF, THBS2, TWIST1, EXT1, HPCAL1, HBD, PTMS, SMC1A, SEMA3C, PLXNB2, SGCE, DEPP1, H1-2, MT1F, RNF128, GPC1, MICAL2, STYXL1, CRYAB, KRT1, CTSE, TRPV6,
JCHAIN, RETREG1, RGS4, TOMM40, CYB5A, CDK18, BANK1, EPHA2, MMP9, KDM5C, PRKCI, POLR2J, DOK5, PTP4A1, ELANE, TM7SF2, BPGM, BLVRB, POU2AF1, SEZ6L2, CLEC5A, ZNF117, GIPC1, ENAH, NDRG4,
ITM2C, EREG, FGF9, ETHE1, SHB, CALML3, RIPK4, RRAGA, P2RX5, PPP1R15A, BAX, ADM, CYP24A1, BSG, PERP, SNAP25, CTNND1, EFHD1, TIMP2, EMX2, HBP1, NCF1C, GLO1, NSUN5, PEG3

Decreased expression (249):
RPS4Y1, KDM5D, EIF1AY, ADO, HS2ST1, MAGEA3, DDX3Y, RARRES1, LSM5, MYO5C, EGR2, SSBP2, GET1, GOLGA8A, CD99, AMH, USP7, PRKCB, ARPP19, PIK3R1, PLA2G2A, PLTP, MSX1, EFNB2, TCIM,
G0S2, TMEM106B, MAT2A, C1QB, MEX3C, MFHAS1, FABP4, CEP170, TFF3, ACSL5, CDH5, TOP2B, HSD11B1, AGPAT5, CCND2, HEPH, ITM2A, NDN, DCK, NOTCH2, KIF14, HIC2, AKAP8, VPS28, BMI1,
AKAP7, SLC39A6, SYNE2, TBL1X, CFD, USP9Y, KLF10, ERG, PCSK5, TMEM47, VWF, CHPT1, NFIB, FKBP14, NLGN4X, SLC7A11, TGFBR3, ADIRF, CCL13, ARL4A, SEC23A, COL15A1, ACKR1, LUC7L3, CHSY1,
JMJD1C, GIMAP6, LY75, HMGB3, AKR7A2, FOXF1, MAP3K5, PPP3CA, RESF1, RNF138, NDNF, CCL8, TAB2, HLA-DPA1, ZNF652, DPYSL3, POLE2, NRN1, MAP7, CD200, TMX4, DDHD2, MYB, SELE, SELENOP,
MRPS30, ZNF267, TMEM100, PROM1, ALDH1A2, LEPR, NTRK2, STK10, TCF12, SFPQ, PPA2, G3BP2, GNPTAB, SORD, PHF20, HOXA5, HOXB7, PIP, CD69, PRKACB, CRY1, COL14A1, CCN2, KIF20A, SPAST,
INTS6, RBM15, BST2, NPAT, HOXC6, TOB2, ZBTB18, MAGEA12, SLC30A1, F2R, NIPSNAP2, SYNM, RBM3, REST, CCDC6, FAR2, BLTP1, SERINC5, BTBD3, CH25H, PPP1R2, IDE, SNRK, CBX1, AMD1,
LYZ, ID2, SGMS1, RBL2, NAAA, ALCAM, APOD, ALDH1A1, NAT1, GRK5, TSPYL4, ARMCX3, CDKN1B, ZBTB1, ZBTB16, CCL18, CDC42EP4, RAPGEF2, REV1, KRAS, ELF1, TSPYL1, HERC5, ADCY3, CD209,
MGAT2, MAF, CDC7, PDE4B, CD52, IGF1, TMEM135, ETNK1, RAPGEF5, DMAC2L, ANO1, SACS, UFL1, MAP2K6, ANOS1, HMGN5, FUBP1, NUP50, GSTM3, TOB1, PAQR3, LANCL1, CCL23, RNF38, FBXO21,
SSX2IP, SEMA6A, IL13RA2, BCLAF1, AZF1, FRZB, LMO2, MOB4, BCL10, TTC28, HNRNPR, SEPTIN11, GNA11, TENT5A, DCPH1, SORBS1, PER2, ARHGAP6, PCDH9, PFDN4, NR4A2, THYN1, RPS6KA5, CYTL1, CALML4,
F13A1, FBXO5, WDFY3, HGSNAT, NFATC1, MYH11, ANKRD17, PDE4D, ALDH1A3, DCLK1, MMD, IKZF1, TRPM4, LYVE1, GPM6A, KMT2A, LAGE3, SLC25A6, TRAPPC4, SRPX, CAMKK2, SMAD2, NXT2, CFH
